CPC008 HEPG2 6H-ncgc00167097-01-10.0
Homo sapiens, Enrichr library LINCS L1000 Chem Pert

Set type: genes differentially expressed after treatment with a drug or compound
Resource: https://clue.io/

Up-regulated or higher (120):
- ACVR1B (activin A receptor type 1B)
- ADCYAP1 (adenylate cyclase activating polypeptide 1)
- ADH5 (alcohol dehydrogenase 5 (class III), chi polypeptide)
- ADRA1A (adrenoceptor alpha 1A)
- AHR (aryl hydrocarbon receptor)
- AK2 (adenylate kinase 2)
- ALPL (alkaline phosphatase, biomineralization associated)
- AP1M2 (adaptor related protein complex 1 subunit mu 2)
- APAF1 (apoptotic peptidase activating factor 1)
- APBA1 (amyloid beta precursor protein binding family A member 1)
- AQP1 (aquaporin 1 (Colton blood group))
- ARIH1 (ariadne RBR E3 ubiquitin protein ligase 1)
- ASB4 (ankyrin repeat and SOCS box containing 4)
- ASXL2 (ASXL transcriptional regulator 2)
- ATP11A (ATPase phospholipid transporting 11A)
- ATP11B (ATPase phospholipid transporting 11B (putative))
- ATP2B1 (ATPase plasma membrane Ca2+ transporting 1)
- ATP6V0E1 (ATPase H+ transporting V0 subunit e1)
- BCLAF1 (BCL2 associated transcription factor 1)
- BGN (biglycan)
- BLVRB (biliverdin reductase B)
- BMP10 (bone morphogenetic protein 10)
- BNC2 (basonuclin zinc finger protein 2)
- BOP1 (BOP1 ribosomal biogenesis factor)
- C1orf35 (chromosome 1 open reading frame 35)
- CA14 (carbonic anhydrase 14)
- CACNG4 (calcium voltage-gated channel auxiliary subunit gamma 4)
- CACNG5 (calcium voltage-gated channel auxiliary subunit gamma 5)
- CAPN10 (calpain 10)
- CAPN9 (calpain 9)
- CAPZA2 (capping actin protein of muscle Z-line subunit alpha 2)
- CARMIL1 (capping protein regulator and myosin 1 linker 1)
- CCDC106 (coiled-coil domain containing 106)
- CCL5 (C-C motif chemokine ligand 5)
- CCR9 (C-C motif chemokine receptor 9)
- CD209 (CD209 molecule)
- CD244 (CD244 molecule)
- CD86 (CD86 molecule)
- CDC40 (cell division cycle 40)
- CDH3 (cadherin 3)
- CENPS (centromere protein S)
- CEP131 (centrosomal protein 131)
- CFH (complement factor H)
- CHMP1B (charged multivesicular body protein 1B)
- CLDN15 (claudin 15)
- CNPY2 (canopy FGF signaling regulator 2)
- COL10A1 (collagen type X alpha 1 chain)
- COQ8A (coenzyme Q8A)
- CPN2 (carboxypeptidase N subunit 2)
- CTRB2 (chymotrypsinogen B2)
- CYP51A1 (cytochrome P450 family 51 subfamily A member 1)
- DKK3 (dickkopf Wnt signaling pathway inhibitor 3)
- DNAH6 (dynein axonemal heavy chain 6)
- DNAI2 (dynein axonemal intermediate chain 2)
- DNASE1L1 (deoxyribonuclease 1 like 1)
- DPM2 (dolichyl-phosphate mannosyltransferase subunit 2, regulatory)
- EBAG9 (estrogen receptor binding site associated antigen 9)
- EHMT1 (euchromatic histone lysine methyltransferase 1)
- EPOR (erythropoietin receptor)
- FAIM (Fas apoptotic inhibitory molecule)
- FFAR2 (free fatty acid receptor 2)
- G6PC2 (glucose-6-phosphatase catalytic subunit 2)
- GAA (alpha glucosidase)
- GAS2 (growth arrest specific 2)
- GULP1 (GULP PTB domain containing engulfment adaptor 1)
- HEBP1 (heme binding protein 1)
- HEMK1 (HemK methyltransferase 1, mitochondrial release factors N(5)-glutamine)
- HLF (HLF transcription factor, PAR bZIP family member)
- HLTF (helicase like transcription factor)
- HNF4A (hepatocyte nuclear factor 4 alpha)
- HNF4G (hepatocyte nuclear factor 4 gamma)
- HOMER2 (homer scaffold protein 2)
- HSP90B1 (heat shock protein 90 beta family member 1)
- HTR5A (5-hydroxytryptamine receptor 5A)
- IDS (iduronate 2-sulfatase)
- IFNA14 (interferon alpha 14)
- IKBKB (inhibitor of nuclear factor kappa B kinase subunit beta)
- IKBKE (inhibitor of nuclear factor kappa B kinase subunit epsilon)
- IL21R (interleukin 21 receptor)
- JPT2 (Jupiter microtubule associated homolog 2)
- LAP3 (leucine aminopeptidase 3)
- LEPR (leptin receptor)
- NQO2 (N-ribosyldihydronicotinamide:quinone dehydrogenase 2)
- NTRK2 (neurotrophic receptor tyrosine kinase 2)
- NUDT7 (nudix hydrolase 7)
- PAPPA2 (pappalysin 2)
- PCLAF (PCNA clamp associated factor)
- PLXNA1 (plexin A1)
- RAC2 (Rac family small GTPase 2)
- REEP5 (receptor accessory protein 5)
- RIMS2 (regulating synaptic membrane exocytosis 2)
- RPL18 (ribosomal protein L18)
- SH3BP5 (SH3 domain binding protein 5)
- SKIC2 (SKI2 subunit of superkiller complex)
- SLC14A2 (solute carrier family 14 member 2)
- SLC5A6 (solute carrier family 5 member 6)
- SOX11 (SRY-box transcription factor 11)
- SPAG7 (sperm associated antigen 7)
- SSTR3 (somatostatin receptor 3)
- SZRD1 (SUZ RNA binding domain containing 1)
- TBC1D1 (TBC1 domain family member 1)
- TCF12 (transcription factor 12)
- TERF2IP (TERF2 interacting protein)
- TM9SF2 (transmembrane 9 superfamily member 2)
- TPI1 (triosephosphate isomerase 1)
- UTP14A (UTP14A small subunit processome component)
- XYLB (xylulokinase)
- ZNF783 (zinc finger protein 783)
- ZNF787 (zinc finger protein 787)
- ZNF79 (zinc finger protein 79)
- ZNF839 (zinc finger protein 839)
- ZNHIT2 (zinc finger HIT-type containing 2)
- ZNHIT3 (zinc finger HIT-type containing 3)
- ZNHIT6 (zinc finger HIT-type containing 6)
- ZNRF4 (zinc and ring finger 4)
- ZRSR2 (zinc finger CCCH-type, RNA binding motif and serine/arginine rich 2)
- ZSCAN12 (zinc finger and SCAN domain containing 12)
- ZSCAN16 (zinc finger and SCAN domain containing 16)
- ZYX (zyxin)
- ZZEF1 (zinc finger ZZ-type and EF-hand domain containing 1)

Down-regulated or lower (41):
CHML ELSPBP1 ALDH6A1 ADGRB1 GNA11 FAT1 CCNC DRD1 KLHL27 VCP ZNF83 ICAM3 ABCC6 BAHD1 TMCO1 PSMD10 ANK2 GAP43 BTF3 CCL22 C6orf62 DPT BLMH IPPK HUS1
BBIP1 BABAM2 PTPN12 ABCC8 GGCX DDX19A TMEM97 AP3S2 DFFB ERG28 MCOLN1 ZNF821 ANO3 ICAM1 H2AC11 ABR
